BRD-K93747373_HG-5-113-01_SKBR3_24_h_1.11_um
Homo sapiens, Harmonizome dataset LINCS L1000 CMAP Signatures of Differentially Expressed Genes for Small Molecules

Set type: small molecule perturbation
Association: gene-small molecule associations by differential expression of gene following small molecule perturbation
Measurement: gene expression by L1000 assay

Increased expression (29):
GFUS, ADM, WT1, FGB, RGS5, CD96, RABAC1, MAF, UAP1, LBH, ENPP1, RBP1, NPTX2, SERPINB2, EMP3, VEGFA, HSPA2, ASNS, RRBP1, RSRP1, ALDH1A2, NELL2, 1060P11.3, CXCL5, PRUNE2,
SCGB1D2, ANXA6, MX1, SMAD3

Decreased expression (44):
- BHLHE41 (basic helix-loop-helix family member e41)
- EFEMP1 (EGF-like fibulin extracellular matrix protein 1)
- MREG (melanoregulin)
- GALE (UDP-galactose-4-epimerase)
- CALB1 (calbindin 1)
- LCN2 (lipocalin 2)
- SPOCK1 (SPARC (osteonectin), cwcv and kazal like domains proteoglycan 1)
- FOLR1 (folate receptor alpha)
- ADH1B (alcohol dehydrogenase 1B (class I), beta polypeptide)
- CILP (cartilage intermediate layer protein)
- FAS (Fas cell surface death receptor)
- CD58 (CD58 molecule)
- GPRC5A (G protein-coupled receptor class C group 5 member A)
- MME (membrane metalloendopeptidase)
- DHCR24 (24-dehydrocholesterol reductase)
- NOTCH2 (notch receptor 2)
- SC5D (sterol-C5-desaturase)
- PDGFRA (platelet derived growth factor receptor alpha)
- PCCB (propionyl-CoA carboxylase subunit beta)
- PXDN (peroxidasin)
- NXN (nucleoredoxin)
- LTBP1 (latent transforming growth factor beta binding protein 1)
- BASP1 (brain abundant membrane attached signal protein 1)
- MYB (MYB proto-oncogene, transcription factor)
- MPZL2 (myelin protein zero like 2)
- MET (MET proto-oncogene, receptor tyrosine kinase)
- CD47 (CD47 molecule)
- ARPP19 (cAMP regulated phosphoprotein 19)
- SLC1A1 (solute carrier family 1 member 1)
- SFN (stratifin)
- RRM2 (ribonucleotide reductase regulatory subunit M2)
- C3 (complement C3)
- UCP2 (uncoupling protein 2)
- GNAI1 (G protein subunit alpha i1)
- CLDN3 (claudin 3)
- FABP4 (fatty acid binding protein 4)
- TIMM8B (translocase of inner mitochondrial membrane 8 homolog B)
- SST (somatostatin)
- LAMP2 (lysosome associated membrane protein 2)
- FPGS (folylpolyglutamate synthase)
- BZW2 (basic leucine zipper and W2 domains 2)
- CLIC3 (CLIC family member 3)
- COL3A1 (collagen type III alpha 1 chain)
- APOD (apolipoprotein D)
